Organism: Homo sapiens
Source: Enrichr library LINCS L1000 Chem Pert
Set type: genes differentially expressed after treatment with a drug or compound
Resource: https://clue.io/

Up-regulated or higher (103):
- ADCK2 (aarF domain containing kinase 2)
- ITCH (itchy E3 ubiquitin protein ligase)
- DIPK2B (divergent protein kinase domain 2B)
- NPR1 (natriuretic peptide receptor 1)
- PMP22 (peripheral myelin protein 22)
- CMA1 (chymase 1)
- IGHM (immunoglobulin heavy constant mu)
- PTPRC (protein tyrosine phosphatase receptor type C)
- ATP5PF (ATP synthase peripheral stalk subunit F6)
- DPF2 (double PHD fingers 2)
- PNLIPRP2 (pancreatic lipase related protein 2 (gene/pseudogene))
- RBMS1 (RNA binding motif single stranded interacting protein 1)
- NPM1 (nucleophosmin 1)
- PDIA6 (protein disulfide isomerase family A member 6)
- LOC100170939
- ATG9A (autophagy related 9A)
- CREB3L1 (cAMP responsive element binding protein 3 like 1)
- RTN3 (reticulon 3)
- ACACA (acetyl-CoA carboxylase alpha)
- KIRREL1 (kirre like nephrin family adhesion molecule 1)
- IL16 (interleukin 16)
- IGFBP2 (insulin like growth factor binding protein 2)
- ACSBG1 (acyl-CoA synthetase bubblegum family member 1)
- NPRL3 (NPR3 like, GATOR1 complex subunit)
- LILRA2 (leukocyte immunoglobulin like receptor A2)
- IGFBP1 (insulin like growth factor binding protein 1)
- KNL1 (kinetochore scaffold 1)
- DNAJC22 (DnaJ heat shock protein family (Hsp40) member C22)
- APOA1 (apolipoprotein A1)
- PSMB4 (proteasome 20S subunit beta 4)
- BMP2 (bone morphogenetic protein 2)
- CLCA2 (chloride channel accessory 2)
- EEF1D (eukaryotic translation elongation factor 1 delta)
- BAG3 (BAG cochaperone 3)
- QTGAL (queuosine-tRNA galactosyltransferase)
- DSTNP2 (DSTN pseudogene 2)
- ANKRD2 (ankyrin repeat domain 2)
- EDAR (ectodysplasin A receptor)
- CASP1 (caspase 1)
- NR0B2 (nuclear receptor subfamily 0 group B member 2)
- SOX2 (SRY-box transcription factor 2)
- ALOX5AP (arachidonate 5-lipoxygenase activating protein)
- FAM234B (family with sequence similarity 234 member B)
- HUS1 (HUS1 checkpoint clamp component)
- SIRT5 (sirtuin 5)
- ITGB3 (integrin subunit beta 3)
- PMPCA (peptidase, mitochondrial processing subunit alpha)
- TCTA (T cell leukemia translocation altered)
- RAB27A (RAB27A, member RAS oncogene family)
- APOE (apolipoprotein E)
- WASHC3 (WASH complex subunit 3)
- BBIP1 (BBSome interacting protein 1)
- BNIP3 (BCL2 interacting protein 3)
- CTSZ (cathepsin Z)
- BNIP3L (BCL2 interacting protein 3 like)
- AP1M2 (adaptor related protein complex 1 subunit mu 2)
- CCL17 (C-C motif chemokine ligand 17)
- ATP5PO (ATP synthase peripheral stalk subunit OSCP)
- NR2F6 (nuclear receptor subfamily 2 group F member 6)
- C1orf56 (chromosome 1 open reading frame 56)
- MIS18A (MIS18 kinetochore protein A)
- DUSP11 (dual specificity phosphatase 11)
- HUNK (hormonally up-regulated Neu-associated kinase)
- CCDC30 (coiled-coil domain containing 30)
- ADRA1A (adrenoceptor alpha 1A)
- COLGALT2 (collagen beta(1-O)galactosyltransferase 2)
- ATP6V0E1 (ATPase H+ transporting V0 subunit e1)
- DDB2 (damage specific DNA binding protein 2)
- ZNF83 (zinc finger protein 83)
- ALDH3A2 (aldehyde dehydrogenase 3 family member A2)
- NR0B1 (nuclear receptor subfamily 0 group B member 1)
- IL12A (interleukin 12A)
- SLC25A46 (solute carrier family 25 member 46)
- ATF4 (activating transcription factor 4)
- ZKSCAN4 (zinc finger with KRAB and SCAN domains 4)
- CCHCR1 (coiled-coil alpha-helical rod protein 1)
- BCL7A (BAF chromatin remodeling complex subunit BCL7A)
- ZNF821 (zinc finger protein 821)
- ASMTL (acetylserotonin O-methyltransferase like)
- GYG1 (glycogenin 1)
- NPBWR2 (neuropeptides B and W receptor 2)
- BIRC5 (baculoviral IAP repeat containing 5)
- EPS8 (EGFR pathway substrate 8, signaling adaptor)
- ASXL2 (ASXL transcriptional regulator 2)
- PREPL (prolyl endopeptidase like)
- DICER1 (dicer 1, ribonuclease III)
- RARB (retinoic acid receptor beta)
- ACAA2 (acetyl-CoA acyltransferase 2)
- MRPL24 (mitochondrial ribosomal protein L24)
- WASHC4 (WASH complex subunit 4)
- NPAS1 (neuronal PAS domain protein 1)
- GGCX (gamma-glutamyl carboxylase)
- BUB1 (BUB1 mitotic checkpoint serine/threonine kinase)
- PTMA (prothymosin alpha)
- KCNK5 (potassium two pore domain channel subfamily K member 5)
- LAMP5 (lysosome associated membrane protein 5)
- FOXJ3 (forkhead box J3)
- BMP15 (bone morphogenetic protein 15)
- ST3GAL6 (ST3 beta-galactoside alpha-2,3-sialyltransferase 6)
- SOS2 (SOS Ras/Rho guanine nucleotide exchange factor 2)
- NOP14-AS1 (NOP14 antisense RNA 1)
- C2 (complement C2)
- KIF18B (kinesin family member 18B)

Down-regulated or lower (93):
- ABCC4 (ATP binding cassette subfamily C member 4 (PEL blood group))
- ABCC6 (ATP binding cassette subfamily C member 6)
- ABR (ABR activator of RhoGEF and GTPase)
- ACTB (actin beta)
- ADAMTS2 (ADAM metallopeptidase with thrombospondin type 1 motif 2)
- ADGRB3 (adhesion G protein-coupled receptor B3)
- ALMS1 (ALMS1 centrosome and basal body associated protein)
- ANK2 (ankyrin 2)
- ANKRD36BP2 (ankyrin repeat domain 36B pseudogene 2)
- AP2S1 (adaptor related protein complex 2 subunit sigma 1)
- ARMC8 (armadillo repeat containing 8)
- ASAH1 (N-acylsphingosine amidohydrolase 1)
- ASB1 (ankyrin repeat and SOCS box containing 1)
- ASGR1 (asialoglycoprotein receptor 1)
- ATP8B4 (ATPase phospholipid transporting 8B4 (putative))
- BECN1 (beclin 1)
- BTF3P11 (basic transcription factor 3 pseudogene 11)
- CADM4 (cell adhesion molecule 4)
- CALU (calumenin)
- CBLL1 (Cbl proto-oncogene like 1)
- CCDC144A (coiled-coil domain containing 144A)
- CCKBR (cholecystokinin B receptor)
- CCL22 (C-C motif chemokine ligand 22)
- CCT8L2 (chaperonin containing TCP1 subunit 8 like 2)
- CCZ1 (CCZ1 vacuolar protein trafficking and biogenesis associated)
- CDH18 (cadherin 18)
- CDH4 (cadherin 4)
- CGREF1 (cell growth regulator with EF-hand domain 1)
- CHD7 (chromodomain helicase DNA binding protein 7)
- CLBA1 (clathrin binding box of aftiphilin containing 1)
- DAXX (death domain associated protein)
- DDX17 (DEAD-box helicase 17)
- DENR (density regulated re-initiation and release factor)
- DIAPH1 (diaphanous related formin 1)
- DLGAP1 (DLG associated protein 1)
- DNAJC1 (DnaJ heat shock protein family (Hsp40) member C1)
- DNM3 (dynamin 3)
- DPH5 (diphthamide biosynthesis 5)
- DUSP3 (dual specificity phosphatase 3)
- DYNC1LI2 (dynein cytoplasmic 1 light intermediate chain 2)
- ECPAS (Ecm29 proteasome adaptor and scaffold)
- EHD2 (EH domain containing 2)
- EIF4G1 (eukaryotic translation initiation factor 4 gamma 1)
- ELAVL1 (ELAV like RNA binding protein 1)
- EPB41L2 (erythrocyte membrane protein band 4.1 like 2)
- EPM2A (EPM2A glucan phosphatase, laforin)
- FMO2 (flavin containing dimethylaniline monoxygenase 2)
- GABRR2 (gamma-aminobutyric acid type A receptor subunit rho2)
- GAP43 (growth associated protein 43)
- GFI1B (growth factor independent 1B transcriptional repressor)
- GNAS (GNAS complex locus)
- H2BC8 (H2B clustered histone 8)
- HAUS5 (HAUS augmin like complex subunit 5)
- HK1 (hexokinase 1)
- HROB (homologous recombination factor with OB-fold)
- HUS1 (HUS1 checkpoint clamp component)
- ICAM3 (intercellular adhesion molecule 3)
- IL6ST (interleukin 6 cytokine family signal transducer)
- INTS3 (integrator complex subunit 3)
- IQGAP1 (IQ motif containing GTPase activating protein 1)
- ISL1 (ISL LIM homeobox 1)
- ITGB5 (integrin subunit beta 5)
- KAT8 (lysine acetyltransferase 8)
- KIAA0485
- KRT10 (keratin 10)
- LRPAP1 (LDL receptor related protein associated protein 1)
- MPC2 (mitochondrial pyruvate carrier 2)
- MYDGF (myeloid derived growth factor)
- NOX5 (NADPH oxidase 5)
- NTRK2 (neurotrophic receptor tyrosine kinase 2)
- NUDT7 (nudix hydrolase 7)
- OTUB1 (OTU deubiquitinase, ubiquitin aldehyde binding 1)
- OXCT1 (3-oxoacid CoA-transferase 1)
- PCBP2 (poly(rC) binding protein 2)
- PLS1 (plastin 1)
- PTPRK (protein tyrosine phosphatase receptor type K)
- RPN1 (ribophorin I)
- SMYD3 (SET and MYND domain containing 3)
- SNHG20 (small nucleolar RNA host gene 20)
- SOX11 (SRY-box transcription factor 11)
- SPAG7 (sperm associated antigen 7)
- STAMBP (STAM binding protein)
- STAT5B (signal transducer and activator of transcription 5B)
- TAFAZZIN (tafazzin, phospholipid-lysophospholipid transacylase)
- TIAM1 (TIAM Rac1 associated GEF 1)
- TOMM70 (translocase of outer mitochondrial membrane 70)
- TRPM3 (transient receptor potential cation channel subfamily M member 3)
- TUBB6 (tubulin beta 6 class V)
- ZNF783 (zinc finger protein 783)
- ZNF79 (zinc finger protein 79)
- ZNHIT2 (zinc finger HIT-type containing 2)
- ZNHIT6 (zinc finger HIT-type containing 6)
- ZSCAN12 (zinc finger and SCAN domain containing 12)

Gene set: CPC006 AGS 6H-BRD-K71726959-122.55
